Gene set: Clone mctrl mcf difference vs, PMC5931999 (Table2)
Species: Homo sapiens
Database: Enrichr library Table Mining of CRISPR Studies
Study: PMC5931999
Set type: hits from tables of published CRISPR screens

Genes (16):
WARS1, ALDH7A1, SLC3A2, KYNU, GSTM3, HSP90AA1, PHGDH, SH3BGRL, AGR2, UGDH, RAB14, CA2, MCM4, TPM1, GOT2, TPI1
